Organism: Homo sapiens
Source: Enrichr library LINCS L1000 Chem Pert
Set type: genes differentially expressed after treatment with a drug or compound
Resource: https://clue.io/

Up-regulated or higher (103):
ABAT, ACSF2, ACTG1, ADA, ADAMTS7, ADD3, ADH5, AKR1C2, AKR1C3, AKR7A2, AMACR, APOE, ARID4B, ASRGL1, ATP2B3, ATP6V1C1, BATF, BBLN, BHLHE40, BRD3OS, BTF3P11, C2CD5, CACNA1D, CACYBP, CAPG,
CAV2, CBFA2T2, CBLL1, CCL11, CCL25, CD209, CDC14A, CDC45, CDH3, CDHR1, CEP164, CEP76, CHRDL1, CLEC11A, CLPX, COPS7B, COPS8, CPD, CRISP1, CROCC, CYP2E1, CYP2R1, CYP2W1, DDX31, DHX38,
DICER1, DLGAP4, DNMT3L, DPT, DSG2, DSTNP2, DTNA, DYNC1LI2, EDA, EI24, ENDOU, EP400, EPN2, ERLIN1, ETV2, GHR, GUCY1B1, GUCY1B2, HAVCR1, HSD17B11, IGHM, ITGB5, KCNK5, LMO4, MAGOHB,
MAIP1, MAPRE3, MARS1, MSH6, MVB12B, NAXD, NOTCH1, PKLR, PLCE1, PNP, PRAF2, PROS1, PTK2B, PTPRC, RPA2, SLC27A3, SMC1A, SNCA, SORBS3, STK10, TMEM230, TRAP1, TRIM13, UBQLN2, USP14,
VCAM1, ZWILCH, ZWINT

Down-regulated or lower (131):
ACOT13 ACTA1 ACTB ADAM3A ADAM5 ADCY1 ADGRE3 AGK AGTR2 ALAD ALOX12 ALOX12B AMD1 AMH ANKHD1 ANKLE2 ANKRD12 ANKRD2 ANKRD27 ANKRD36BP2 ANXA2 ANXA3 ANXA5 APAF1 APOA1
APOC4 APP ARHGAP26 ARHGDIB ARHGEF40 ARL1 ARMC8 ARSB ASB1 ASB8 ASGR2 ATP5MJ ATP8B4 ATRX BAD BCAR3 BCL6 BRCA2 BTD BTN3A1 C2CD2 C8A C8orf44 CADM4 CCT5
CD47 CD86 CDC123 CDC14A CDC16 CDH18 CDKL5 CENPA CES3 CETP CLDN9 CLSTN1 CNOT4 CNTLN COA1 COL4A6 COL5A1 CYP2C9 DAXX DBN1 DCAKD DDOST DEGS1 DLX4 DNAJC1
DNAJC4 DUSP3 EED EIF4EBP1 EIF4G1 ELMO1 FERMT2 FGF18 FGFR2 FLJ11292 FOLH1 FRAT2 FUBP1 FUT2 FXYD3 GABRG2 GAS7 GFI1B GNAS GNB3 GPATCH3 GPR25 GPX7 GRK3 GTF2A1
GUCA2B GUCY1A2 H2AC6 H2AC8 H2BC5 H2BC9 HAMP HROB IL1B JMJD6 KIFBP LAGE3 LSR MYL9 NOP14-AS1 OXCT1 PAFAH1B3 PPIB PPID PSME2 PTPRC RALA RETREG1 RETREG2 RPN1
SACK1E STAT5B TFDP1 TIMM17B TRAM2 ZC2HC1C

Gene set: CPC017 MCF7 24H-niguldipine-10.0
